CRCGN012_HEPG2_24H:L16
Homo sapiens, Harmonizome dataset Carcinogenome Chemical Perturbation Carcinogenicity Signatures

safrole 5.03 um perturbation at 24 h in HEPG2 (Carcinogenome)

Set type: small molecule perturbation
Association: gene-small molecule perturbation associations by differential expression of gene following small molecule perturbation
Measurement: gene expression by L1000 assay

Increased expression (32):
- ANO1 (anoctamin 1)
- STIMATE (STIM activating enhancer)
- MYLK (myosin light chain kinase)
- ABCC5 (ATP binding cassette subfamily C member 5)
- ATP11B (ATPase phospholipid transporting 11B (putative))
- PPARG (peroxisome proliferator activated receptor gamma)
- NR3C1 (nuclear receptor subfamily 3 group C member 1)
- LOC122526780 (uncharacterized LOC122526780)
- CCNA1 (cyclin A1)
- NUDT9 (nudix hydrolase 9)
- STK10 (serine/threonine kinase 10)
- INPP4B (inositol polyphosphate-4-phosphatase type II B)
- CBR3 (carbonyl reductase 3)
- CIAO3 (cytosolic iron-sulfur assembly component 3)
- DYRK3 (dual specificity tyrosine phosphorylation regulated kinase 3)
- P4HTM (prolyl 4-hydroxylase, transmembrane)
- BPHL (biphenyl hydrolase like)
- PHKG2 (phosphorylase kinase catalytic subunit gamma 2)
- EVL (Enah/Vasp-like)
- RRAGA (Ras related GTP binding A)
- WDTC1 (WD and tetratricopeptide repeats 1)
- RRS1 (regulator of ribosome synthesis 1)
- MNAT1 (MNAT1 component of CDK activating kinase)
- PKN1 (protein kinase N1)
- SHB (SH2 domain containing adaptor protein B)
- MKNK1 (MAPK interacting serine/threonine kinase 1)
- MTERF3 (mitochondrial transcription termination factor 3)
- CYCS (cytochrome c, somatic)
- DYNLT3 (dynein light chain Tctex-type 3)
- SCUBE2 (signal peptide, CUB domain and EGF like domain containing 2)
- NPDC1 (neural proliferation, differentiation and control 1)
- PLSCR1 (phospholipid scramblase 1)

Decreased expression (21):
- TARBP1 (tRNA guanosine 2 -O-methyltransferase TARBP1)
- KDM3A (lysine demethylase 3A)
- CDC20 (cell division cycle 20)
- DNM1L (dynamin 1L)
- GTPBP8 (GTP binding protein 8)
- ADI1 (acireductone dioxygenase 1)
- LDHD (lactate dehydrogenase D)
- PCNA (proliferating cell nuclear antigen)
- IARS2 (isoleucyl-tRNA synthetase 2, mitochondrial)
- RFC2 (replication factor C subunit 2)
- OXA1L (OXA1L mitochondrial inner membrane insertase)
- MAPK13 (mitogen-activated protein kinase 13)
- HSD17B11 (hydroxysteroid 17-beta dehydrogenase 11)
- SNX11 (sorting nexin 11)
- CCNB2 (cyclin B2)
- SESN1 (sestrin 1)
- SYNGAP1 (synaptic Ras GTPase activating protein 1)
- BIRC2 (baculoviral IAP repeat containing 2)
- CCDC86 (coiled-coil domain containing 86)
- SETMAR (SET and mariner transposase domain methyltransferase)
- NEUROD1 (neuronal differentiation 1)
